CPC016 MCF7 6H-teniposide-10.0
Homo sapiens, Enrichr library LINCS L1000 Chem Pert

Set type: genes differentially expressed after treatment with a drug or compound
Resource: https://clue.io/

Up-regulated or higher (68):
ABCC5, ACOX3, ADAP1, ADH5, AGER, ALG12, AP1M2, APOBEC3A, APOBEC3B, APOE, AQP7, ARL4A, ART3, ASB4, ATRAID, CAPZA2, CASKIN2, CCDC106, CCL17, CDC42EP4, CDH8, CHMP7, CNPPD1, CNPY3, COL4A3,
COLGALT2, COMMD8, CREB3L1, CYP1A2, DDB2, DGCR6L, EDA2R, ESR1, FAM163A, FASTKD2, FOXC2, GDF10, GNL3L, GYS1, HEBP1, HLF, HLTF, HTR5A, IGF2BP2, IL21R, JMJD7, LOXL1, MBNL2, MISP, MYO1F,
NOSIP, NOX4, NR0B1, NR1H2, NUP133, PRPH, PSMB10, PWP1, SH3BP5, SNHG20, STXBP1, TANK, TBC1D1, UBQLN2, WHRN, WNT7A, WSB2, ZNF329

Down-regulated or lower (94):
- AAK1 (AP2 associated kinase 1)
- ABCC8 (ATP binding cassette subfamily C member 8)
- ACRV1 (acrosomal vesicle protein 1)
- ACTB (actin beta)
- ACTL8 (actin like 8)
- AGK (acylglycerol kinase)
- AKR1C1 (aldo-keto reductase family 1 member C1)
- ALDH18A1 (aldehyde dehydrogenase 18 family member A1)
- ALDOC (aldolase, fructose-bisphosphate C)
- ANKRD36BP2 (ankyrin repeat domain 36B pseudogene 2)
- ANO10 (anoctamin 10)
- ANXA11 (annexin A11)
- APEH (acylaminoacyl-peptide hydrolase)
- ARHGAP33 (Rho GTPase activating protein 33)
- ARHGDIB (Rho GDP dissociation inhibitor beta)
- ARL6IP4 (ARF like GTPase 6 interacting protein 4)
- ARMC8 (armadillo repeat containing 8)
- ARPP19 (cAMP regulated phosphoprotein 19)
- ASB1 (ankyrin repeat and SOCS box containing 1)
- ASMT (acetylserotonin O-methyltransferase)
- ATP2C1 (ATPase secretory pathway Ca2+ transporting 1)
- ATP5MJ (ATP synthase membrane subunit j)
- ATP6V0C (ATPase H+ transporting V0 subunit c)
- ATP6V1D (ATPase H+ transporting V1 subunit D)
- ATP9A (ATPase phospholipid transporting 9A)
- B9D1 (B9 domain containing 1)
- BAD (BCL2 associated agonist of cell death)
- BAHD1 (bromo adjacent homology domain containing 1)
- BLOC1S1 (biogenesis of lysosomal organelles complex 1 subunit 1)
- CAMSAP1 (calmodulin regulated spectrin associated protein 1)
- CAPNS1 (calpain small subunit 1)
- CAPRIN1 (cell cycle associated protein 1)
- CASP10 (caspase 10)
- CCDC33 (coiled-coil domain containing 33)
- CD33 (CD33 molecule)
- CD3G (CD3 gamma subunit of T-cell receptor complex)
- CD4 (CD4 molecule)
- CD47 (CD47 molecule)
- CD7 (CD7 molecule)
- CD84 (CD84 molecule)
- CDKL5 (cyclin dependent kinase like 5)
- CEP85 (centrosomal protein 85)
- CIAO3 (cytosolic iron-sulfur assembly component 3)
- CIB2 (calcium and integrin binding family member 2)
- CNIH1 (cornichon family member 1)
- CNOT4 (CCR4-NOT transcription complex subunit 4)
- CRB1 (crumbs cell polarity complex component 1)
- CRHR1 (corticotropin releasing hormone receptor 1)
- CRHR2 (corticotropin releasing hormone receptor 2)
- CYB5B (cytochrome b5 type B)
- DAXX (death domain associated protein)
- DEGS1 (delta 4-desaturase, sphingolipid 1)
- DHRS12 (dehydrogenase/reductase 12)
- DIP2A (DIP2 acetate--CoA ligase A)
- DNAJB5 (DnaJ heat shock protein family (Hsp40) member B5)
- EED (embryonic ectoderm development)
- EIF5A (eukaryotic translation initiation factor 5A)
- EPB41L1 (erythrocyte membrane protein band 4.1 like 1)
- ESRRA (estrogen related receptor alpha)
- ESYT1 (extended synaptotagmin 1)
- FMO2 (flavin containing dimethylaniline monoxygenase 2)
- GAR1 (GAR1 ribonucleoprotein)
- GFI1B (growth factor independent 1B transcriptional repressor)
- GK (glycerol kinase)
- GPR161 (G protein-coupled receptor 161)
- GRN (granulin precursor)
- GUCY1A2 (guanylate cyclase 1 soluble subunit alpha 2)
- HBB (hemoglobin subunit beta)
- HESX1 (HESX homeobox 1)
- HROB (homologous recombination factor with OB-fold)
- IFNA2 (interferon alpha 2)
- IL27RA (interleukin 27 receptor subunit alpha)
- KIF5C (kinesin family member 5C)
- LAGE3 (L antigen family member 3)
- MEST (mesoderm specific transcript)
- MICALL1 (MICAL like 1)
- MYL9 (myosin light chain 9)
- NRG1 (neuregulin 1)
- OXA1L (OXA1L mitochondrial inner membrane insertase)
- OXCT1 (3-oxoacid CoA-transferase 1)
- PCM1 (pericentriolar material 1)
- PDHX (pyruvate dehydrogenase complex component X)
- PLK1 (polo like kinase 1)
- PPID (peptidylprolyl isomerase D)
- PTPN13 (protein tyrosine phosphatase non-receptor type 13)
- RPN1 (ribophorin I)
- SBSPON (somatomedin B and thrombospondin type 1 domain containing)
- STAT5B (signal transducer and activator of transcription 5B)
- TMCO1 (transmembrane and coiled-coil domains 1)
- ZNF862 (zinc finger protein 862)
- ZSCAN18 (zinc finger and SCAN domain containing 18)
- ZSCAN2 (zinc finger and SCAN domain containing 2)
- ZSCAN5A (zinc finger and SCAN domain containing 5A)
- ZSWIM1 (zinc finger SWIM-type containing 1)
